# LJP006 SKBR3 24H-GSK-1059615-10

Organism: Homo sapiens
Source: Enrichr library LINCS L1000 Chem Pert
Set type: genes differentially expressed after treatment with a drug or compound
Resource: https://clue.io/

Up-regulated or higher (91):
- OGT (O-linked N-acetylglucosamine (GlcNAc) transferase)
- TFAP2A (transcription factor AP-2 alpha)
- ZNF91 (zinc finger protein 91)
- WDR45 (WD repeat domain 45)
- LRRC1 (leucine rich repeat containing 1)
- C6orf62 (chromosome 6 open reading frame 62)
- LCN2 (lipocalin 2)
- CEACAM6 (CEA cell adhesion molecule 6)
- ABCG1 (ATP binding cassette subfamily G member 1)
- ALDH6A1 (aldehyde dehydrogenase 6 family member A1)
- XIST (X inactive specific transcript)
- PTPN12 (protein tyrosine phosphatase non-receptor type 12)
- VIM (vimentin)
- COPA (coat protein complex I subunit alpha)
- CARS1 (cysteinyl-tRNA synthetase 1)
- FHL1 (four and a half LIM domains 1)
- TFPI2 (tissue factor pathway inhibitor 2)
- MAN2A1 (mannosidase alpha class 2A member 1)
- TSPAN12 (tetraspanin 12)
- NEAT1 (nuclear paraspeckle assembly transcript 1)
- TRAK2 (trafficking kinesin protein 2)
- COL5A2 (collagen type V alpha 2 chain)
- RHOBTB3 (Rho related BTB domain containing 3)
- CTH (cystathionine gamma-lyase)
- HBP1 (HMG-box transcription factor 1)
- GSAP (gamma-secretase activating protein)
- MAFF (MAF bZIP transcription factor F)
- CREBL2 (cAMP responsive element binding protein like 2)
- TGIF1 (TGFB induced factor homeobox 1)
- NRIP1 (nuclear receptor interacting protein 1)
- HLA-E (major histocompatibility complex, class I, E)
- CTSS (cathepsin S)
- TOM1L1 (target of myb1 like 1 membrane trafficking protein)
- ARG1 (arginase 1)
- RASGRP1 (RAS guanyl releasing protein 1)
- CYTH1 (cytohesin 1)
- DDIT4 (DNA damage inducible transcript 4)
- AMIGO2 (adhesion molecule with Ig like domain 2)
- IKBKB (inhibitor of nuclear factor kappa B kinase subunit beta)
- RNF13 (ring finger protein 13)
- DAPK1 (death associated protein kinase 1)
- CCL20 (C-C motif chemokine ligand 20)
- PHGDH (phosphoglycerate dehydrogenase)
- DNAJB6 (DnaJ heat shock protein family (Hsp40) member B6)
- ANXA1 (annexin A1)
- STC1 (stanniocalcin 1)
- RHOV (ras homolog family member V)
- SYT1 (synaptotagmin 1)
- F2RL1 (F2R like trypsin receptor 1)
- CCNG2 (cyclin G2)
- YPEL5 (yippee like 5)
- MET (MET proto-oncogene, receptor tyrosine kinase)
- LRRC17 (leucine rich repeat containing 17)
- TCIM (transcriptional and immune response regulator)
- GPRC5A (G protein-coupled receptor class C group 5 member A)
- ERG (ETS transcription factor ERG)
- SECISBP2L (SECIS binding protein 2 like)
- NR4A2 (nuclear receptor subfamily 4 group A member 2)
- DST (dystonin)
- MLPH (melanophilin)
- DKK3 (dickkopf Wnt signaling pathway inhibitor 3)
- DDIT3 (DNA damage inducible transcript 3)
- SARS1 (seryl-tRNA synthetase 1)
- SLC7A8 (solute carrier family 7 member 8)
- MXI1 (MAX interactor 1, dimerization protein)
- MAP1LC3B (microtubule associated protein 1 light chain 3 beta)
- MARCHF6 (membrane associated ring-CH-type finger 6)
- DCLK1 (doublecortin like kinase 1)
- NIBAN1 (niban apoptosis regulator 1)
- PCK2 (phosphoenolpyruvate carboxykinase 2, mitochondrial)
- SYNJ2 (synaptojanin 2)
- CTSV (cathepsin V)
- VPS28 (VPS28 subunit of ESCRT-I)
- H2BC5 (H2B clustered histone 5)
- IDE (insulin degrading enzyme)
- PDGFC (platelet derived growth factor C)
- TUT7 (terminal uridylyl transferase 7)
- SEL1L (SEL1L adaptor subunit of SYVN1 ubiquitin ligase)
- LOX (lysyl oxidase)
- DUSP1 (dual specificity phosphatase 1)
- PSAT1 (phosphoserine aminotransferase 1)
- FOXO4 (forkhead box O4)
- ATG12 (autophagy related 12)
- SLC38A1 (solute carrier family 38 member 1)
- CPM (carboxypeptidase M)
- GPR137B (G protein-coupled receptor 137B)
- NT5E (5'-nucleotidase ecto)
- RETREG1 (reticulophagy regulator 1)
- CDK19 (cyclin dependent kinase 19)
- FN1 (fibronectin 1)
- PTP4A1 (protein tyrosine phosphatase 4A1)

Down-regulated or lower (120):
SLIRP, RAB5IF, ADO, CAPZB, VAMP8, IGFBP2, CHPT1, KRT7, HSD17B10, SKIC8, FAM162A, KDM5D, B4GALT5, CSRP1, S100A4, DDX3Y, JPT1, HSPD1, GOT2, ADAMTS1, PPIF, GALE, HLA-DQA1, HS3ST1, KAZN,
DHCR24, PNP, MALT1, MRPS7, PPIH, KRT5, SQLE, CLDN7, MYBL2, S100A2, CLU, NME1, AKT1, SYNGR2, PPIC, BST2, MRPS28, PDLIM2, EPHX1, FCGR1BP, TFRC, ATP5MF, LIMCH1, PTGDS, UBE2S,
TYMS, FABP7, ALDH1A3, SERPING1, PFKP, SNRPF, ACTN1, ELOVL6, MGST2, PITX1, PAFAH1B3, GPI, IL1RN, P4HB, TIMM8B, RPS4Y1, KRT19, ACTB, DCN, VTCN1, TMED3, FGFR3, SRSF6, CXCL12, NPM3,
NHP2, LSM5, TMEM109, SLC5A6, MRPL12, AK2, CYP1B1, SLPI, SDC1, SLC16A3, AKR1B10, EBP, SRM, CYP4B1, CTSH, ENO1, GAS1, ATP6V0E2, CYCS, KRT4, HSPA1A, EIF1AY, CSTA, CKS2, EFS,
EMILIN1, RFC2, KRT15, CDC25A, PTGIS, ICMT, PGAM1, ATP5MC3, MYCBP, REEP1, ATP6V0B, GNAS, SNRPE, TMEM97, KRT13, C1QBP, PGRMC1, RRM2, RARRES1, TMEM147
